# CRCGN015_MCF10A.WT.HP_24H:H03

Organism: Homo sapiens
Source: Harmonizome dataset Carcinogenome Chemical Perturbation Carcinogenicity Signatures
Set type: small molecule perturbation
Association: gene-small molecule perturbation associations by differential expression of gene following small molecule perturbation
Measurement: gene expression by L1000 assay

3,3'-dimethoxybenzidine.2hcl 11.27 um perturbation at 24 h in MCF10A.WT.HP (Carcinogenome)

Increased expression (18):
ABCC5 RTN2 AGL IGHMBP2 POLE2 TPD52L2 TBXA2R ENO3 PFKM MRGBP ABCF1 UCKL1 FSD1 MYL11 SLCO4A1 SHOX2 TNNT1 PDE2A

Decreased expression (23):
CCNB1, UFM1, FASTKD5, POLR2I, NRIP1, DNAJA3, MSL2, ATG3, TBCA, PSENEN, KRCC1, TCTA, UCHL1, SERINC5, TBCB, PAQR6, CAPNS1, COX6B1, AK6, DCBLD2, OCLN, HMBOX1, TMEM147
